Organism: Homo sapiens
Source: Enrichr library LINCS L1000 Chem Pert
Set type: genes differentially expressed after treatment with a drug or compound
Resource: https://clue.io/

Up-regulated or higher (119):
AGFG2, ZNHIT6, CD93, CCNA2, GPER1, TCP11L1, C6orf120, ESRRA, BTF3P11, OAT, CAPN9, FBXL12, HMOX2, ADCK2, ZSCAN12, ANGEL2, COL18A1, STIMATE, EMG1, C14orf93, CA5BP1, MLLT11, GNAI3, CPNE6, CRH,
AFF1, ALAS1, PGM1, HSPH1, SKIC2, ZRSR2, BNIP3, BLOC1S1, CHRDL1, NOLC1, ALDH7A1, FZD1, CCDC86, SDHAF3, CD33, CCL18, ZNF862, ELAVL4, NUP62, FKBP6, CCNA1, DUSP22, HESX1, CD8B, ZNHIT1,
NEUROG3, ZYX, ZPBP, CMPK1, BNC2, CCDC144A, MTERF3, CDKN2A, GNAQ, ZNF79, HTR5A, IQGAP1, PKP3, NPY, DDX52, PRSS53, CALCRL, ZZEF1, ANKRD10, ZNF783, COPS8, MELK, STK10, PLS1, ZNF839,
BHMT2, DNAH3, C6orf62, ZNHIT2, ZNF93, TAF7L, NR0B1, NR0B2, CFH, ESR1, DR1, ZSCAN16, TRIM2, CLPTM1, FZD9, MCOLN1, CTNNA1, NPHP4, GFPT1, CPNE3, CAPRIN1, AHCYL2, DKC1, USP22, BLNK,
ARPP19, C9ORF38, DMTN, DRP2, COPZ2, IDS, DCTN5, AKAP8L, FBXO24, HNF4A, DST, ALDOB, CCR9, CYP2E1, RETREG2, ATP6V1D, LEPR, ABCC3, ACO2

Down-regulated or lower (53):
- AGER (advanced glycosylation end-product specific receptor)
- ALX3 (ALX homeobox 3)
- ARHGAP25 (Rho GTPase activating protein 25)
- ASGR1 (asialoglycoprotein receptor 1)
- BMP4 (bone morphogenetic protein 4)
- BRD3OS (BRD3 opposite strand)
- C3 (complement C3)
- CCHCR1 (coiled-coil alpha-helical rod protein 1)
- CD207 (CD207 molecule)
- CDC14A (cell division cycle 14A)
- CDH3 (cadherin 3)
- CDK10 (cyclin dependent kinase 10)
- CDK5RAP3 (CDK5 regulatory subunit associated protein 3)
- CISD1 (CDGSH iron sulfur domain 1)
- CROCC (ciliary rootlet coiled-coil, rootletin)
- DDX3X (DEAD-box helicase 3 X-linked)
- DMAC2L (distal membrane arm assembly component 2 like)
- DNAJC6 (DnaJ heat shock protein family (Hsp40) member C6)
- DSCC1 (DNA replication and sister chromatid cohesion 1)
- DTNA (dystrobrevin alpha)
- DUSP4 (dual specificity phosphatase 4)
- ECEL1 (endothelin converting enzyme like 1)
- EXOSC4 (exosome component 4)
- FHL2 (four and a half LIM domains 2)
- HAVCR1 (hepatitis A virus cellular receptor 1)
- HFE (homeostatic iron regulator)
- HINT1 (histidine triad nucleotide binding protein 1)
- HLA-DMA (major histocompatibility complex, class II, DM alpha)
- HR44
- HRC (histidine rich calcium binding protein)
- JMJD6 (jumonji domain containing 6, arginine demethylase and lysine hydroxylase)
- KCNA6 (potassium voltage-gated channel subfamily A member 6)
- LYRM1 (LYR motif containing 1)
- MAPKAPK2 (MAPK activated protein kinase 2)
- METRN (meteorin, glial cell differentiation regulator)
- MPP3 (MAGUK p55 scaffold protein 3)
- NQO2 (N-ribosyldihydronicotinamide:quinone dehydrogenase 2)
- NRP2 (neuropilin 2)
- PCM1 (pericentriolar material 1)
- PRR15L (proline rich 15 like)
- PSMD2 (proteasome 26S subunit ubiquitin receptor, non-ATPase 2)
- PTGDR (prostaglandin D2 receptor)
- RBKS (ribokinase)
- RFX5 (regulatory factor X5)
- RUVBL1 (RuvB like AAA ATPase 1)
- SLF2 (SMC5/6 complex localization factor 2)
- TM4SF1 (transmembrane 4 L six family member 1)
- TUBB6 (tubulin beta 6 class V)
- ZNF395 (zinc finger protein 395)
- ZWILCH (zwilch kinetochore protein)
- ZWINT (ZW10 interacting kinetochore protein)
- ZXDB (zinc finger X-linked duplicated B)
- ZXDC (ZXD family zinc finger C)

Gene list: CPC008 A375 6H-ncgc00241357-01-10.0
